# BRD-K77681376

Organism: Homo sapiens
Source: Harmonizome dataset LINCS L1000 CMAP Chemical Perturbation Consensus Signatures
Set type: small molecule perturbation
Association: gene-small molecule associations by differential expression of gene following small molecule perturbation
Measurement: gene expression by L1000 assay

Increased expression (5):
DNAJC10 FOS EGR1 GADD45B R3HDM1

Decreased expression (41):
TBP CDC25A SUV39H1 TIPARP SLC6A2 NGDN BRPF1 COIL TMEM11 HPS6 TAF4 CDK7 PSMD12 TTC4 CHERP TGS1 RAP2B CANT1 SMG8 MTF2 PPM1D NOL11 GTPBP4 KIN GMEB2
HMGXB4 POLR3F GEMIN4 BAG5 ARID4B YTHDF1 RAE1 ALKBH1 ABCF3 PLAGL2 AUNIP FEM1B TSC22D2 WDR82 HSF2 CDCA4
